Organism: Homo sapiens
Source: Enrichr library LINCS L1000 Chem Pert
Set type: genes differentially expressed after treatment with a drug or compound
Resource: https://clue.io/

Up-regulated or higher (43):
AGTR1, ALDH2, ARL4C, ASS1, BZW2, CA12, CCNB1IP1, CTH, CTSC, CXCL14, EIF5, EIF5A, FAM13A, GPER1, GPM6B, GPX3, GRIA2, HK2, HSPA4L, IL13RA2, IL6R, LGALS3BP, LRRN3, MMP12, NEFL,
NFIB, PCSK1, PEBP1, PER3, PHGDH, PPFIBP2, QPRT, RNASE1, SIK3, SLCO4A1, SNAP25, ST3GAL5, STAT1, STMN2, SUV39H1, TGOLN2, TSKU, TUBB6

Down-regulated or lower (98):
- LXN (latexin)
- FZD2 (frizzled class receptor 2)
- SGK1 (serum/glucocorticoid regulated kinase 1)
- SLC2A10 (solute carrier family 2 member 10)
- CD9 (CD9 molecule)
- PRSS23 (serine protease 23)
- KRT6A (keratin 6A)
- RASA1 (RAS p21 protein activator 1)
- OXTR (oxytocin receptor)
- PTN (pleiotrophin)
- SERPINB2 (serpin family B member 2)
- SPARC (secreted protein acidic and cysteine rich)
- FOXD1 (forkhead box D1)
- FLI1 (Fli-1 proto-oncogene, ETS transcription factor)
- RGS2 (regulator of G protein signaling 2)
- DPYSL2 (dihydropyrimidinase like 2)
- KDELR3 (KDEL endoplasmic reticulum protein retention receptor 3)
- WNT5A (Wnt family member 5A)
- DKK3 (dickkopf Wnt signaling pathway inhibitor 3)
- LTBP1 (latent transforming growth factor beta binding protein 1)
- TUBA1A (tubulin alpha 1a)
- HMG20B (high mobility group 20B)
- EFEMP1 (EGF-like fibulin extracellular matrix protein 1)
- CAV2 (caveolin 2)
- POLD4 (DNA polymerase delta 4, accessory subunit)
- RRAS (RAS related)
- COL4A1 (collagen type IV alpha 1 chain)
- ARHGDIB (Rho GDP dissociation inhibitor beta)
- RGCC (regulator of cell cycle)
- ALDH1A3 (aldehyde dehydrogenase 1 family member A3)
- MATN2 (matrilin 2)
- FBN1 (fibrillin 1)
- RARRES1 (retinoic acid receptor responder 1)
- G0S2 (G0/G1 switch 2)
- ZNF185 (zinc finger protein 185 with LIM domain)
- PI3 (peptidase inhibitor 3)
- STMN1 (stathmin 1)
- TPM1 (tropomyosin 1)
- COL5A2 (collagen type V alpha 2 chain)
- EMP1 (epithelial membrane protein 1)
- MIR22HG (MIR22 host gene)
- LEF1 (lymphoid enhancer binding factor 1)
- CYP4B1 (cytochrome P450 family 4 subfamily B member 1)
- LTBP2 (latent transforming growth factor beta binding protein 2)
- COG5 (component of oligomeric golgi complex 5)
- S100A9 (S100 calcium binding protein A9)
- CCN2 (cellular communication network factor 2)
- RGS1 (regulator of G protein signaling 1)
- CCL5 (C-C motif chemokine ligand 5)
- CD59 (CD59 molecule (CD59 blood group))
- ANXA1 (annexin A1)
- BNIP3L (BCL2 interacting protein 3 like)
- CSTA (cystatin A)
- IER5 (immediate early response 5)
- MYO6 (myosin VI)
- MOK (MOK protein kinase)
- CRYBG1 (crystallin beta-gamma domain containing 1)
- CD44 (CD44 molecule (IN blood group))
- ADRB2 (adrenoceptor beta 2)
- TMSB15A (thymosin beta 15A)
- IGF2BP2 (insulin like growth factor 2 mRNA binding protein 2)
- XYLT1 (xylosyltransferase 1)
- COL4A2 (collagen type IV alpha 2 chain)
- SRI (sorcin)
- THBS1 (thrombospondin 1)
- DAAM1 (dishevelled associated activator of morphogenesis 1)
- PPBP (pro-platelet basic protein)
- HLA-B (major histocompatibility complex, class I, B)
- KRT6B (keratin 6B)
- KRT23 (keratin 23)
- FSTL1 (follistatin like 1)
- FDFT1 (farnesyl-diphosphate farnesyltransferase 1)
- INHBA (inhibin subunit beta A)
- TGFB1I1 (transforming growth factor beta 1 induced transcript 1)
- SPINK2 (serine peptidase inhibitor Kazal type 2)
- MME (membrane metalloendopeptidase)
- SORBS3 (sorbin and SH3 domain containing 3)
- FN1 (fibronectin 1)
- GABRP (gamma-aminobutyric acid type A receptor subunit pi)
- ACTR2 (actin related protein 2)
- PCMTD2 (protein-L-isoaspartate (D-aspartate) O-methyltransferase domain containing 2)
- LAMA4 (laminin subunit alpha 4)
- SOX11 (SRY-box transcription factor 11)
- FAM114A1 (family with sequence similarity 114 member A1)
- PRKAR2B (protein kinase cAMP-dependent type II regulatory subunit beta)
- CAMK2N1 (calcium/calmodulin dependent protein kinase II inhibitor 1)
- SERPINA3 (serpin family A member 3)
- CD52 (CD52 molecule)
- GABARAPL1 (GABA type A receptor associated protein like 1)
- MMP10 (matrix metallopeptidase 10)
- TRIOBP (TRIO and F-actin binding protein)
- RIN2 (Ras and Rab interactor 2)
- FXYD3 (FXYD domain containing ion transport regulator 3)
- TGM2 (transglutaminase 2)
- SPRR3 (small proline rich protein 3)
- PXDN (peroxidasin)
- FST (follistatin)
- EIF5A (eukaryotic translation initiation factor 5A)

Set: LJP006 HME1 24H-KIN001-043-0.12
